# chrysene

Organism: Homo sapiens
Source: Harmonizome dataset LINCS L1000 CMAP Chemical Perturbation Consensus Signatures
Set type: small molecule perturbation
Association: gene-small molecule associations by differential expression of gene following small molecule perturbation
Measurement: gene expression by L1000 assay

An ortho-fused polycyclic arene found commonly in the coal tar. (Chemical Entities of Biological Interest Ontology, CHEBI_51687)

Increased expression (1):
SNAP25
